Gene list: pargyline-2265
Species: Homo sapiens
Database: Harmonizome dataset CMAP Signatures of Differentially Expressed Genes for Small Molecules
Set type: small molecule perturbation
Association: gene-small molecule associations by differential expression of gene following small molecule perturbation
Measurement: gene expression by microarray

Increased expression (100):
- ABCC3 (ATP binding cassette subfamily C member 3)
- ACSBG2 (acyl-CoA synthetase bubblegum family member 2)
- ADGRF5 (adhesion G protein-coupled receptor F5)
- AKAP8L (A-kinase anchoring protein 8 like)
- ANP32A-IT1 (ANP32A intronic transcript 1)
- APOBEC3G (apolipoprotein B mRNA editing enzyme catalytic subunit 3G)
- ASCL1 (achaete-scute family bHLH transcription factor 1)
- ATP1A2 (ATPase Na+/K+ transporting subunit alpha 2)
- ATP2B2 (ATPase plasma membrane Ca2+ transporting 2)
- BMP10 (bone morphogenetic protein 10)
- BMP2K (BMP2 inducible kinase)
- BMP8A (bone morphogenetic protein 8a)
- CCL19 (C-C motif chemokine ligand 19)
- CCNP (cyclin P)
- CDK19 (cyclin dependent kinase 19)
- CDO1 (cysteine dioxygenase type 1)
- CHST2 (carbohydrate sulfotransferase 2)
- CLCA2 (chloride channel accessory 2)
- CLIC5 (CLIC family member 5)
- CRMP1 (collapsin response mediator protein 1)
- CTNNA1 (catenin alpha 1)
- DCBLD2 (discoidin, CUB and LCCL domain containing 2)
- DENND3 (DENN domain containing 3)
- DES (desmin)
- DNASE1 (deoxyribonuclease 1)
- DOCK3 (dedicator of cytokinesis 3)
- EFNA5 (ephrin A5)
- ELOVL5 (ELOVL fatty acid elongase 5)
- EN1 (engrailed homeobox 1)
- FASTKD4 (FASTK mitochondrial RNA regulator 4)
- FBLN1 (fibulin 1)
- FGF4 (fibroblast growth factor 4)
- FST (follistatin)
- GAD1 (glutamate decarboxylase 1)
- GAL3ST4 (galactose-3-O-sulfotransferase 4)
- GCNT3 (glucosaminyl (N-acetyl) transferase 3, mucin type)
- GDPD2 (glycerophosphodiester phosphodiesterase domain containing 2)
- GM2A (ganglioside GM2 activator)
- GPATCH4 (G-patch domain containing 4 (gene/pseudogene))
- HAMP (hepcidin antimicrobial peptide)
- HBB (hemoglobin subunit beta)
- HIF3A (hypoxia inducible factor 3 subunit alpha)
- HYAL1 (hyaluronidase 1)
- IL1RN (interleukin 1 receptor antagonist)
- IRAK3 (interleukin 1 receptor associated kinase 3)
- ITGB3 (integrin subunit beta 3)
- JMJD6 (jumonji domain containing 6, arginine demethylase and lysine hydroxylase)
- KANSL1L (KAT8 regulatory NSL complex subunit 1 like)
- KCNS1 (potassium voltage-gated channel modifier subfamily S member 1)
- LGALS8 (galectin 8)
- LILRB2 (leukocyte immunoglobulin like receptor B2)
- LINC00652 (long independently transcribed non-coding RNA 652)
- MAP2K5 (mitogen-activated protein kinase kinase 5)
- MDM2 (MDM2 proto-oncogene)
- MINAR1 (membrane integral NOTCH2 associated receptor 1)
- MINK1 (misshapen like kinase 1)
- MIP (major intrinsic protein of lens fiber)
- MOGAT2 (monoacylglycerol O-acyltransferase 2)
- MSR1 (macrophage scavenger receptor 1)
- MYCN (MYCN proto-oncogene, bHLH transcription factor)
- NPPA (natriuretic peptide A)
- OMD (osteomodulin)
- PFKFB2 (6-phosphofructo-2-kinase/fructose-2,6-biphosphatase 2)
- PLA2G2E (phospholipase A2 group IIE)
- PODNL1 (podocan like 1)
- PPFIBP2 (PPFIB scaffold protein 2)
- PRB1 (proline rich protein BstNI subfamily 1)
- PRB4 (proline rich protein BstNI subfamily 4)
- PRKG2 (protein kinase cGMP-dependent 2)
- PRTN3 (proteinase 3)
- PRX (periaxin)
- PTCH1 (patched 1)
- PTGDS (prostaglandin D2 synthase)
- RHOH (ras homolog family member H)
- RORA (RAR related orphan receptor A)
- RUNX1 (RUNX family transcription factor 1)
- SCAND2P (SCAN domain containing 2 pseudogene)
- SGCD (sarcoglycan delta)
- SLC24A1 (solute carrier family 24 member 1)
- SLC52A1 (solute carrier family 52 member 1)
- SLC6A6 (solute carrier family 6 member 6)
- SLIT1 (slit guidance ligand 1)
- SMR3A (submaxillary gland androgen regulated protein 3A)
- SOAT2 (sterol O-acyltransferase 2)
- SOCS3 (suppressor of cytokine signaling 3)
- SOX10 (SRY-box transcription factor 10)
- SOX2 (SRY-box transcription factor 2)
- SPRY1 (sprouty RTK signaling antagonist 1)
- SRGN (serglycin)
- TBX5 (T-box transcription factor 5)
- TEF (TEF transcription factor, PAR bZIP family member)
- TEX15 (testis expressed 15, meiosis and synapsis associated)
- THRB (thyroid hormone receptor beta)
- TM4SF4 (transmembrane 4 L six family member 4)
- TMEM63A (transmembrane protein 63A)
- TNNI3 (troponin I3, cardiac type)
- TP53I11 (tumor protein p53 inducible protein 11)
- TRPC1 (transient receptor potential cation channel subfamily C member 1)
- TRPV6 (transient receptor potential cation channel subfamily V member 6)
- USP2 (ubiquitin specific peptidase 2)

Decreased expression (98):
ADAP2 AEN ALDH3B1 AP1S1 ARHGAP4 ARHGDIB ARSB C22orf46P CABYR CACNA1H CAPN15 CDK20 CDK3 CRABP1 DAPP1 DGKE DIXDC1 DNAJA4 EGFL7 EML4 ENTPD7 ERCC6 ERMAP ETNK2 FAM186A
FBXL15 FBXO31 FCHSD2 FGD1 FLVCR2 GABRR2 GIT1 GNAZ GSAP GUSBP3 HLA-DMA HOXA4 IFT140 IFT22 IL12RB1 KIAA0319L KIF13B LY6G6C MBNL3 MFAP2 MMP15 MUL1 NLRX1 NOD1 NPTX1
OSMR OTUB2 P2RY2 P2RY6 PARD6A PCSK7 PEX26 PIK3R2 PLCG2 POLL PREX2 PSTPIP2 PTPN9 PTPRCAP PTPRU RGS19 RHOBTB2 RNF170 RPS6KB2 SAYSD1 SIGLEC15 SLC27A5 SLC27A6 SLC30A3 SLC35C1
SLIT2 SMIM14 SRPX STK16 STRA6 SUZ12P1 TBC1D17 TFAP4 TIGD6 TMEM242 TMPRSS4 TWF2 USP19 USP27X USP6NL WDR4 WFDC2 ZNF134 ZNF365 ZNF623 ZNF76 ZNF862 ZSCAN26
